CSNK2A1 knockdown 96h HA1E
Homo sapiens, Enrichr library L1000 Kinase and GPCR Perturbations

Set type: genes differentially expressed after knockdown, knockout, mutation or overexpression of the named gene
Resource: https://clue.io/

Up-regulated or higher (300):
ABCC9, ABT1, ACKR5, ADAMTS7, ADCK2, ADCYAP1R1, ADGRB1, ADRA1A, AGAP2, AKAP10, AKAP5, AKIRIN2-AS1, AMOT, ANKLE2, ANKRD26, ANP32CP, AP4E1, APBA1, ARSD, ASMTL-AS1, ATP11A, ATP2B3, ATP8A2, ATP8B2, ATRNL1,
B3GALT2, B4GALT6, BCO1, BLTP2, BNC1, BTN2A3P, C1QL1, CABP5, CACNA1E, CACNA1G, CALHM2, CANT1, CASP10, CASP8, CCDC82, CCN2, CCN6, CD300A, CDK3, CDK5R2, CDS1, CERNA1, CHRNA10, CHRNB4, CLCA2,
CLEC4M, CMTR1, CPLANE2, CRACDL, CXCR2, CYLC1, CYP2A7P1, DCHS2, DGKG, DGKQ, DLGAP2, DNAH2, DNAJC17, DNAJC4, DOCK5, DTNB, E2F1, EEA1, EMSY, ESS2, EXOC7, EXTL1, FAM168A, FAM224A, FAM66D,
FAM76A, FCHSD2, FFAR3, FGF23, FLJ13224, FLJ20712, GABRA3, GABRG3, GALR2, GAS8-AS1, GGA3, GLP2R, GNB5, GP5, GPATCH1, GPER1, GPR17, GPR25, GPR27, GPR32, GPR37L1, GPR75, GPX5, GRIN2B, GRM5,
GRM7, GUCY2F, GVINP1, H4C1, H4C6, HAND2, HCN4, HCRTR2, HFE, HIC1, HOXD13, HPCAL4, HRH4, HTR7, HTT, IBA57, IFNA2, IFNA6, IFNB1, IGSF9B, IKBKB, IKZF1, IKZF2, ITPK1, JAK3,
KALRN, KAT6A, KCNA2, KCNIP1, KCNK1, KCNK15, KCNQ4, KDSR, KIAA1549L, KIAA1654, KIF5A, KLHL20, KRT19P2, LAMA1, LAT2, LIM2, LIMK1, LINC01565, LMAN2, LMF2, LOC100131510, LOC100506571, LOC157562, LOC400084, LOC440792,
LOC441601, LPAL2, LRFN3, LRRTM4, LTB4R2, MAGEB4, MAML3, MAPK11, MAS1, MCF2, MDM2, MED8, MGC4859, MIA2, MLNR, MMP16, MMP17, MMP24, MMP27, MPIG6B, MTMR7, MTMR8, MUC8, MUSK, MYEF2,
NCAPH2, NCOR2, NEURL1, NEUROD4, NLGN3, NLRP3, NSUN7, NTN3, OBP2A, OGFR, OLIG2, OMG, OPCML, OPN1SW, OR1E1, OR2B6, OR2J2, OR2J3, OR7C1, OR7C2, OTUD4, PAK1, PAPOLG, PAX3, PAX4,
PCDH11Y, PCDHA10, PCDHA2, PCDHGA11, PCDHGA9, PCYT1B, PDCD1, PDE12, PDE6H, PDE7B, PDGFRA, PDX1, PEX5L, PHF14, PHF24, PHF8, PIK3C3, PKD2L2, PML, PPARD, PPFIA3, PPIA, PRDM5, PREX2, PRIM2,
PRKAR1B, PRKCB, PRKDC, PRKY, PRR14L, PSKH1, PSPN, PTPRJ, RAB40AL, RERE, RFPL1S, RITA1, RLBP1, RNPEPL1, RPS28, RRAGB, RTEL1, S100G, SACK1E, SAFB, SCN1A, SGCD, SH3BP2, SHANK1, SHC3,
SHOX2, SIGLEC8, SIPA1, SIX5, SLC25A30, SLC26A6, SLC49A3, SMIM2, SNRNP200, SOCS3, SP140L, SP2, SPIDR, ST3GAL4, SYN3, TAS2R4, TBX1, TBX10, TCFL5, TEX41, TFPT, TLL2, TLR4, TMEM70, TMEM80,
TMLHE, TMOD2, TNR, TOP3B, TREH, TRPC5, TRPM8, TSPO2, TTBK2, TTTY14, TTTY2, UCN, UNC93A, VPS13C, VPS41, WNT1, WNT2B, XYLB, ZC3HAV1, ZFY, ZMYM6, ZNF143, ZNF280A, ZNF484, ZZEF1

Down-regulated or lower (300):
TNFRSF8, RPLP0, ALDH1L1, PIGO, WDR4, ONECUT1, CHAT, RPS3A, BRF1, BTF3, PDCL, GNL3LP1, CNNM2, RXFP3, APBB1, ADAMTSL4, HMGXB3, RAB14, ASCC1, KRT32, GUCA1B, OCM2, CDK5R1, PLA2G2F, WAPL,
MMP19, CPSF6, RPS18, WDR55, PREPL, ZIC4, POFUT2, IL12RB1, ZSCAN9, ZNF35, TRAIP, FGF16, APH1B, PRKACG, SDHB, BLTP3B, ULK4, DDAH1, IRF2BP1, TP53BP2, PCGF1, KIR2DL2, FAM86C1P, CCT6B, BNIP1,
TCF20, NCR1, APBB3, EEF1A1, COQ7, CBY1, SMAD6, ALDH1B1, RPS2P45, PRY, ZKSCAN3, GNL3L, GPR15, QRICH1, ZNF16, TGFB2, USP46, C10orf95, VEZT, FAM153A, HTR6, P2RY4, TCP11L1, COLQ, EYA3,
ZFR2, PHAF1, HLCS, MRTFA, NCR2, RPL35A, RUVBL1, AKAP3, EEIG1, GPC1, SLAMF8, CAPN11, C2orf42, DELEC1, RPS29, GPRIN2, GNG13, ZBTB5, GLB1L, PTPN21, CCT8L2, MRM1, KIR2DL4, PRPS1L1, ZNF343,
HLA-DRB6, KIR2DL1, POU3F4, EXOSC2, HRH3, THUMPD1, FRMD1, ZNF778, RPSA, ZBTB1, VAC14, NRG1, PPIL6, SPPL2B, DUSP13B, SLC30A5, RNGTT, CYCS, CACNA1F, NTAQ1, DUS2, NR6A1, NPY2R, DNAJA3, DNAAF8,
DNAJB12, SGCA, LOC729164, IRGQ, RPL7A, FANCC, FBXO24, RC3H2, KCNJ5, INSL6, TFDP3, IGKV1D-8, RBBP9, FGF3, GPR50, YIF1B, KEAP1, TRAFD1, TUB, MAPKAP1, PMS2P2, USP2, ARPP19, ZNF839, FUBP1,
SENP5, HNRNPU, MYL4, ZNF197, LINC00474, MLH3, MUS81, LRRC23, BTG4, PTGER1, ZNRF4, CORT, RABEPK, PRDM4, DHX32, OPRL1, RPL9, GP6, PIAS2, NUDT7, SUPT20H, GTF2F2, MIER2, CRYBA4, PRUNE1,
RHOBTB1, PALB2, BOK, LENEP, KCNA1, DDR1-DT, RPL3, TAGLN, CTAGE11P, RPL27, ZNF174, BCAT2, ODF1, MCM3AP, USP39, GLE1, RPS4X, SLC6A5, MAP7D3, CCL1, TCN2, TIGD6, CAV3, KNOP1, CCDC87,
MC5R, SLC22A13, RALGPS1, CD80, TOR1A, RRN3P1, FLAD1, MAPK8, LGI2, ZNF221, PPP1R26, FASLG, RPL5, TPI1, RPS6, PTH1R, PTGIR, NCBP1, RPUSD2, ARHGAP10, CCT5, TRBV10-2, CAMSAP1, FOXO3, SLC1A6,
USP22, MMP26, PLD2, THUMPD2, C6orf15, TEP1, SPOUT1, C3orf36, FAM149B1, EIF2B5, XRCC4, ENTPD2, FAM86B1, KDM4D, ULBP1, EEF2KMT, LOC100506469, CHRNA6, MED4, RPL41, ZSCAN32, BICDL1, GTF3C4, CIB2, PTBP3,
ERP44, SFRP5, ST8SIA2, RHPN1-AS1, AIRE, GRIK4, INSRR, ARB2A, RPL7, MAPKAPK5-AS1, LARP4B, SUPT3H, CBX5, SUZ12P1, TCP10L3, CTCF, SH3TC2, ZMYND11, KIR2DS5, TEX11, LHPP, IQCK, ZNF419, TTI2, GPR107,
KRTAP5-9, CSTF2, GRK2, ZC3H7B, TMSB10, AGGF1, CUL3, EDC3, HTR1D, LILRP2, CDC23, BRD8, IST1, ZNF79, ZNF276, AURKC, IRF5, GJA5, SLC2A8, DTX2P1-UPK3BP1-PMS2P11, ADAMTS8, DUS4L, ZNF629, OR1F1, ADGRG3
